Organism: Homo sapiens
Source: Harmonizome dataset PerturbAtlas Signatures of Differentially Expressed Genes for Gene Perturbations
Set type: gene perturbation
Association: gene-gene perturbation associations by differential expression of gene A following perturbation of gene B
Measurement: gene expression by RNA-seq

Increased expression (33):
- CIMIP2A (ciliary microtubule inner protein 2A)
- LARP7 (La ribonucleoprotein 7, transcriptional regulator)
- GLB1L3 (galactosidase beta 1 like 3)
- CYP11A1 (cytochrome P450 family 11 subfamily A member 1)
- SLC19A1 (solute carrier family 19 member 1)
- KHK (ketohexokinase)
- ATP6V1G2 (ATPase H+ transporting V1 subunit G2)
- MARCHF7 (membrane associated ring-CH-type finger 7)
- ZFAND1 (zinc finger AN1-type containing 1)
- KLF4 (KLF transcription factor 4)
- ACAD8 (acyl-CoA dehydrogenase family member 8)
- UNC45A (unc-45 myosin chaperone A)
- MMP24OS (MMP24 opposite strand)
- PPP1R12B (protein phosphatase 1 regulatory subunit 12B)
- PCSK7 (proprotein convertase subtilisin/kexin type 7)
- AEBP1 (AE binding protein 1)
- FUT8 (fucosyltransferase 8)
- CXCR5 (C-X-C motif chemokine receptor 5)
- NT5C2 (5'-nucleotidase, cytosolic II)
- IL17D (interleukin 17D)
- EPB41 (erythrocyte membrane protein band 4.1)
- ADGRF3 (adhesion G protein-coupled receptor F3)
- TAF10 (TATA-box binding protein associated factor 10)
- SLC25A26 (solute carrier family 25 member 26)
- CD37 (CD37 molecule)
- UQCC5 (ubiquinol-cytochrome c reductase complex assembly factor 5)
- STPG3 (sperm-tail PG-rich repeat containing 3)
- DNM2 (dynamin 2)
- SRFBP1 (serum response factor binding protein 1)
- KCNK15 (potassium two pore domain channel subfamily K member 15)
- ZNF215 (zinc finger protein 215)
- SCN8A (sodium voltage-gated channel alpha subunit 8)
- JMJD4 (jumonji domain containing 4)

Decreased expression (10):
- SLC46A1 (solute carrier family 46 member 1)
- HEATR1 (HEAT repeat containing 1)
- MS4A2 (membrane spanning 4-domains A2)
- HSPG2 (heparan sulfate proteoglycan 2)
- HMGN5 (high mobility group nucleosome binding domain 5)
- INTS8 (integrator complex subunit 8)
- DXO (decapping exoribonuclease)
- MCF2L2 (MCF.2 cell line derived transforming sequence-like 2)
- TUBB1 (tubulin beta 1 class VI)
- PHYHIPL (phytanoyl-CoA 2-hydroxylase interacting protein like)

Set: Perturb_3609_KO_BCL7A_SRP127343
KO perturbation targeting BCL7A in chronic myeloid leukemia cell HAP1 cell line (Study accession: SRP127343) (PerturbAtlas)
